Organism: Homo sapiens
Source: Enrichr library LINCS L1000 Chem Pert
Set type: genes differentially expressed after treatment with a drug or compound
Resource: https://clue.io/

Up-regulated or higher (63):
CACNA1D, ANKRD12, KDM5B, HAVCR1, ZNF839, MACF1, FRS2, PCM1, EP300, SDHAF3, ABCG4, GNAT3, NR0B1, ABI2, RFX1, PLXNA1, MAPKBP1, MAPRE3, ALDOB, CLASP2, CASKIN2, PMM2, BFAR, C2CD5, GAPDH,
PMAIP1, IGFBP1, CLN3, IGHM, ADAM23, MYLK, TANK, FRMPD4, SMC1A, CANT1, NR0B2, H3C11, CAPN1, CD209, CD81, ZNF821, CEP97, SLC22A1, SIKE1, CDHR1, PTK2B, RPL18, APEH, TMEM258, RFNG,
FGA, DTNA, ZNF83, UTP25, PLS1, ARG2, HCG4B, ADD3, ELP4, ALX3, HDAC6, GAR1, SSTR3

Down-regulated or lower (73):
- CARMIL1 (capping protein regulator and myosin 1 linker 1)
- ADAMTS7 (ADAM metallopeptidase with thrombospondin type 1 motif 7)
- ITPR1 (inositol 1,4,5-trisphosphate receptor type 1)
- ULK2 (unc-51 like autophagy activating kinase 2)
- MPP3 (MAGUK p55 scaffold protein 3)
- CSGALNACT2 (chondroitin sulfate N-acetylgalactosaminyltransferase 2)
- ARL2BP (ARF like GTPase 2 binding protein)
- ACSBG1 (acyl-CoA synthetase bubblegum family member 1)
- NRXN2 (neurexin 2)
- DEPTOR (DEP domain containing MTOR interacting protein)
- CCHCR1 (coiled-coil alpha-helical rod protein 1)
- PSMD9 (proteasome 26S subunit, non-ATPase 9)
- DCAF6 (DDB1 and CUL4 associated factor 6)
- GMDS (GDP-mannose 4,6-dehydratase)
- MTCL1 (microtubule crosslinking factor 1)
- GORASP2 (golgi reassembly stacking protein 2)
- NEU2 (neuraminidase 2)
- DPYD (dihydropyrimidine dehydrogenase)
- NET1 (neuroepithelial cell transforming 1)
- DLEC1 (DLEC1 cilia and flagella associated protein)
- CCR9 (C-C motif chemokine receptor 9)
- FAIM (Fas apoptotic inhibitory molecule)
- BCL2A1 (BCL2 related protein A1)
- CDKL3 (cyclin dependent kinase like 3)
- CDKN2D (cyclin dependent kinase inhibitor 2D)
- FBLN2 (fibulin 2)
- HBB (hemoglobin subunit beta)
- C1QB (complement C1q B chain)
- RGS2 (regulator of G protein signaling 2)
- GABPB1 (GA binding protein transcription factor subunit beta 1)
- DHRS7 (dehydrogenase/reductase 7)
- ARHGAP1 (Rho GTPase activating protein 1)
- ANGPT2 (angiopoietin 2)
- ZNF10 (zinc finger protein 10)
- BLMH (bleomycin hydrolase)
- PTPN1 (protein tyrosine phosphatase non-receptor type 1)
- KIF14 (kinesin family member 14)
- DRAM1 (DNA damage regulated autophagy modulator 1)
- COCH (cochlin)
- ATXN2 (ataxin 2)
- FXR2 (FMR1 autosomal homolog 2)
- NPAS1 (neuronal PAS domain protein 1)
- ARHGAP33 (Rho GTPase activating protein 33)
- CD24 (CD24 molecule)
- PREPL (prolyl endopeptidase like)
- IL22RA1 (interleukin 22 receptor subunit alpha 1)
- CHD8 (chromodomain helicase DNA binding protein 8)
- ACAA2 (acetyl-CoA acyltransferase 2)
- XBP1 (X-box binding protein 1)
- ID4 (inhibitor of DNA binding 4)
- AAGAB (alpha and gamma adaptin binding protein)
- F11R (F11 receptor)
- NR2E3 (nuclear receptor subfamily 2 group E member 3)
- C11orf71 (chromosome 11 open reading frame 71)
- NOTCH1 (notch receptor 1)
- BCLAF1 (BCL2 associated transcription factor 1)
- AKT1 (AKT serine/threonine kinase 1)
- BATF (basic leucine zipper ATF-like transcription factor)
- ADAM17 (ADAM metallopeptidase domain 17)
- CEP135 (centrosomal protein 135)
- AKR1B1 (aldo-keto reductase family 1 member B)
- GMFB (glia maturation factor beta)
- CEP72 (centrosomal protein 72)
- TM4SF1 (transmembrane 4 L six family member 1)
- TSKU (tsukushi, small leucine rich proteoglycan)
- PVR (PVR cell adhesion molecule)
- PUM2 (pumilio RNA binding family member 2)
- CALU (calumenin)
- RADX (RPA1 related single stranded DNA binding protein, X-linked)
- IDH3B (isocitrate dehydrogenase (NAD(+)) 3 non-catalytic subunit beta)
- GABBR2 (gamma-aminobutyric acid type B receptor subunit 2)
- CYLD (CYLD lysine 63 deubiquitinase)
- DMAC2 (distal membrane arm assembly component 2)

Gene set: CPC002 HA1E 24H-piceatannol-10.0
